Gene set: Methylprednisolone succinate_C32
Species: Homo sapiens
Database: Harmonizome dataset Tahoe Therapeutics Tahoe 100M Perturbation Atlas
Description: Methylprednisolone succinate perturbation in C32 cell line (Tahoe Therapeutics)
Set type: drug perturbation
Association: gene-drug perturbation associations by differential expression of gene following drug perturbation
Measurement: gene expression by RNA-seq

Increased expression (100):
- FN1 (fibronectin 1)
- HIVEP3 (HIVEP zinc finger 3)
- LEF1 (lymphoid enhancer binding factor 1)
- UBR5 (ubiquitin protein ligase E3 component n-recognin 5)
- CD109 (CD109 molecule)
- PPFIBP1 (PPFIB scaffold protein 1)
- EGLN1 (egl-9 family hypoxia inducible factor 1)
- HIF1A (hypoxia inducible factor 1 subunit alpha)
- NAMPT (nicotinamide phosphoribosyltransferase)
- TMEM178B (transmembrane protein 178B)
- SPRED1 (sprouty related EVH1 domain containing 1)
- PPFIA4 (PPFI scaffold protein A4)
- ICAM1 (intercellular adhesion molecule 1)
- PRELID2 (PRELI domain containing 2)
- ESYT2 (extended synaptotagmin 2)
- DST (dystonin)
- SPTBN1 (spectrin beta, non-erythrocytic 1)
- HSP90AB1 (heat shock protein 90 alpha family class B member 1)
- OGA (O-GlcNAcase)
- NAV2 (neuron navigator 2)
- HNRNPA2B1 (heterogeneous nuclear ribonucleoprotein A2/B1)
- PLA2G4A (phospholipase A2 group IVA)
- A2M (alpha-2-macroglobulin)
- ASPH (aspartate beta-hydroxylase)
- HIVEP2 (HIVEP zinc finger 2)
- RBM33 (RNA binding motif protein 33)
- EXOC4 (exocyst complex component 4)
- NBAS (NBAS subunit of NRZ tethering complex)
- PTPN12 (protein tyrosine phosphatase non-receptor type 12)
- ITPR2 (inositol 1,4,5-trisphosphate receptor type 2)
- APP (amyloid beta precursor protein)
- UBE2H (ubiquitin conjugating enzyme E2 H)
- TPR (translocated promoter region, nuclear basket protein)
- FBXO7 (F-box protein 7)
- ANXA2 (annexin A2)
- EPS8 (EGFR pathway substrate 8, signaling adaptor)
- SETBP1 (SET binding protein 1)
- NUP58 (nucleoporin 58)
- CDC73 (cell division cycle 73)
- MDM2 (MDM2 proto-oncogene)
- IVNS1ABP (influenza virus NS1A binding protein)
- CHST11 (carbohydrate sulfotransferase 11)
- STRIP2 (striatin interacting protein 2)
- TBL1XR1 (TBL1X/Y related 1)
- TNNC1 (troponin C1, slow skeletal and cardiac type)
- SLC5A3 (solute carrier family 5 member 3)
- TANC1 (tetratricopeptide repeat, ankyrin repeat and coiled-coil containing 1)
- KMT2C (lysine methyltransferase 2C)
- SRPK2 (SRSF protein kinase 2)
- NEK7 (NIMA related kinase 7)
- PRKAR1A (protein kinase cAMP-dependent type I regulatory subunit alpha)
- PAN3 (poly(A) specific ribonuclease subunit PAN3)
- MED13L (mediator complex subunit 13L)
- AFDN (afadin, adherens junction formation factor)
- SAMD4A (sterile alpha motif domain containing 4A)
- ANXA5 (annexin A5)
- PPME1 (protein phosphatase methylesterase 1)
- MGAT5 (alpha-1,6-mannosylglycoprotein 6-beta-N-acetylglucosaminyltransferase)
- CPEB2 (cytoplasmic polyadenylation element binding protein 2)
- FMNL2 (formin like 2)
- PI15 (peptidase inhibitor 15)
- YEATS2 (YEATS domain containing 2)
- IL1RAP (interleukin 1 receptor accessory protein)
- EXOC6B (exocyst complex component 6B)
- SERPINA3 (serpin family A member 3)
- ERO1A (endoplasmic reticulum oxidoreductase 1 alpha)
- ARRDC3 (arrestin domain containing 3)
- ZYX (zyxin)
- TENT4A (terminal nucleotidyltransferase 4A)
- KDM3A (lysine demethylase 3A)
- IL6ST (interleukin 6 cytokine family signal transducer)
- MACF1 (microtubule actin crosslinking factor 1)
- PCBP2 (poly(rC) binding protein 2)
- ZC3H11A (zinc finger CCCH-type containing 11A)
- MYH9 (myosin heavy chain 9)
- UBA6 (ubiquitin like modifier activating enzyme 6)
- SUCO (SUN domain containing ossification factor)
- CTNNA1 (catenin alpha 1)
- SNX13 (sorting nexin 13)
- YWHAG (tyrosine 3-monooxygenase/tryptophan 5-monooxygenase activation protein gamma)
- DICER1 (dicer 1, ribonuclease III)
- STOM (stomatin)
- UHMK1 (U2AF homology motif kinase 1)
- ETV6 (ETS variant transcription factor 6)
- PPP1CB (protein phosphatase 1 catalytic subunit beta)
- ITGB1 (integrin subunit beta 1)
- LUC7L2 (LUC7 like 2, pre-mRNA splicing factor)
- TENT5A (terminal nucleotidyltransferase 5A)
- ZFAND3 (zinc finger AN1-type containing 3)
- CHCHD3 (coiled-coil-helix-coiled-coil-helix domain containing 3)
- DDX41 (DEAD-box helicase 41)
- ASAP1 (ArfGAP with SH3 domain, ankyrin repeat and PH domain 1)
- ST3GAL1 (ST3 beta-galactoside alpha-2,3-sialyltransferase 1)
- PALM2AKAP2 (PALM2 and AKAP2 fusion)
- HMCN1 (hemicentin 1)
- CHSY1 (chondroitin sulfate synthase 1)
- MBNL1 (muscleblind like splicing regulator 1)
- PDE4D (phosphodiesterase 4D)
- NHSL1 (NHS like 1)
- PPP6R3 (protein phosphatase 6 regulatory subunit 3)

Decreased expression (100):
GAPDH, VIM, IGFBP5, TMSB10, MAGI2, NLGN1, HLA-B, HSPA5, S100A6, IMMP2L, ACTG1, AKAP12, HSP90B1, IGFBP3, FRMD4A, GPC6, EGR1, FMN1, PITPNC1, SCD, GDF15, CALD1, PDIA3, HILPDA, TIMP3,
FTL, IER3, LMNA, MDGA2, PABPC1, RPLP1, PTMA, RPS19, LOC102724023, PRKRIP1, S100A9, CD74, CTSD, POTEF, GNAS, MFSD12, EHBP1, RPLP2, IFITM3, MTHFD1L, CALU, MARCKS, PTPRD, TMEM158, CALR,
TAGLN2, PLIN2, PDIA4, IFI6, ARPC1B, TPI1, PKM, CUX1, RPL35A, COL19A1, RRBP1, BSG, TPT1, LGALS1, RPL34, ENO2, DCT, NPAS2, RPS6, ARPC2, PFN1, NAV3, VGF, IGFBP2, CPED1,
PTCHD4, NUCKS1, RPS8, ATF4, RUNX1, CTTNBP2, SCFD2, RHEB, HSPB1, RAB7A, NPC1, RNF24, CD63, HSP90AA1, S100A10, CALM1, RPL8, INSIG1, SEMA3A, B2M, POLR2A, LGALS3, FBXO11, MYO1E, HMGA2
